Organism: Homo sapiens
Source: Harmonizome dataset LINCS L1000 CMAP Chemical Perturbation Consensus Signatures
Set type: small molecule perturbation
Association: gene-small molecule associations by differential expression of gene following small molecule perturbation
Measurement: gene expression by L1000 assay

Increased expression (250):
PIGB, KIF5C, SLC16A6, TBC1D30, MAP3K3, KAZALD1, STK25, EIF4A1, TXNRD3, MDK, KLHL22, PRDM13, RAMP3, COQ7, GUCY2D, CCDC92, KYNU, BTD, PANK2, SFMBT1, CDKN2C, NELL2, SLC25A1, PLXNA3, COL9A3,
STARD3, ZNF785, RNFT2, SP110, LYPD3, BCAP31, ECHS1, RTN1, ZNF764, MYBL1, BRD9, CIB2, PARP12, TMEM127, ARSB, ATP6V1F, FBXL15, SEMA4F, SCCPDH, LANCL2, AKT1, MTG1, CLGN, TBC1D22A, PTPN18,
LAMA1, ZNF771, AAGAB, ATG4B, SUSD5, SHTN1, FKBP10, TCIRG1, TPK1, PHYH, NADK, OGN, DNMBP, SLC38A7, STK39, KLHDC4, IGFLR1, KLRC3, PDK3, SLC25A11, PYGO1, HDAC4, KLHL36, PPP1R7, MLANA,
TCF25, CD83, ZNF510, CT55, CYB561D2, KDM4D, CRIP1, SLIT1, PPP4R3B, HGSNAT, DPY19L1P1, TMEM208, PLA2G7, TNN, HSD17B2, SCAMP3, SLC39A1, CITED1, MAGEL2, SLC25A20, MZT2A, FUS, BBS10, SFT2D2, VPS9D1,
CTPS2, H2AC8, EFNB3, ATP13A1, ORMDL2, ADGRL3, ZNF440, SNHG32, G6PD, POR, CCNJ, ZNF586, CFAP44, KIF22, WDR25, TMEM106C, CHMP1A, CAMK1, SLC30A10, CIDEA, ZDHHC4, USP11, MAN2C1, PCDHB3, NUDT18,
MSX1, IFI35, KLRF1, PHF14, THBS3, MAPK3, ARFGAP2, CD63, TAX1BP1, KRT33B, ADCY2, KLRD1, SULT1A1, PTPRH, GLB1, TRPM8, TIMP2, RALGAPB, H2AC13, GPS1, RNF5, ARF5, CPQ, EIF2AK2, TYMP,
DLX2, CUL9, ZNF180, LAGE3, GOLM1, PRPS1L1, ATP6V0B, ZNF76, TMEM254, NPAT, MARCHF6, CYBRD1, CEP131, IRX4, ZC2HC1C, SULT1A2, GNAI2, CRY1, MCRS1, CYP1B1, PNKP, PLP2, MXD4, ZNF268, SH3BGRL3,
DPP8, PHF10, NECAB3, TXNRD2, PTPRA, EXO5, ELSPBP1, CTC1, YIPF3, CTSA, PDGFRL, BMPR1A, MKS1, CTNS, ANKLE2, GPRC5B, GPR137B, PRKCZ, MCOLN3, TMEM62, PRKAG1, DCT, MAGED2, RPS9, CRIP2,
H2AC14, GBA1LP, SPHK1, CIB1, CRAT, ETFA, MARK2, ACADS, CPS1, TTC38, H4C7, RAB11A, TNMD, SOBP, TIMM22, CENPN, HYI, RRP7A, DLL3, APOBEC1, WIF1, EDN3, DHTKD1, PDCD6, AP4M1,
AP3S2, IQCE, TMSB15A, OAZ3, PSMC3IP, TMBIM6, AMHR2, PPM1E, GNRH1, MRTFB, CHMP6, AMPH, ANPEP, RXRB, DLX4, TJAP1, COL2A1, ALOX12, DNASE1L1, DTYMK, COL9A2, ASIP, HNRNPD, GABRA2, ANKH

Decreased expression (200):
SEM1 CFL1 STK17B SPIN1 MEIS1 STAP2 TASL CD47 P2RX1 CMAHP FUT8 STK4 ANGPT1 IRAK3 CCND2 TPM4 TNFRSF17 C7 TLR7 LAMC1 AASDHPPT MZB1 SLC19A4P CALB1 LCP2
PRRC1 UBE2G1 ST3GAL6 DOK4 PTBP3 RPS24 KCNA3 PLS1 ARID3B AOX1 OR2H1 EHD3 KTN1 TARDBP CRHBP HIPK1 PLS3 WASHC5 ADAM19 RGN NPR1 CREB3L1 HINT1 GUCY1B1 MFHAS1
SNX7 MGAT3 NTM ARID3A FNBP1 DOK5 CDC42EP3 GADD45A CD69 HGF SLC2A5 USP32P2 CACNB4 RPL7A SAMSN1 GCNT4 IL1RAPL2 EDEM3 DHFR CLINT1 SH3PXD2A TAF5L RNF44 PSMA3 CDR2L
OXSR1 NR6A1 NARS2 FAM30A CFLAR PRPF38B CYP4B1 SFTPD SMG1 ADH1B RPS7 H2AZ2 PIBF1 JCAD ATP10B RHOH HTR1F SERPINB10 ADA CYP1A2 CDYL SENP6 KCNH6 TLN2 TMSB4Y
LIMK2 LRRC8D TSLIG3A FOXA2 ACYP1 WNT2B RBM8A KHDRBS2 PRMT2IP RPP38 MRPL33 NFAT5 ROCK1 EIF3J DRD1 FCGR2A ELL VSNL1 NAA15 FOLR1 CDC42BPA DNAAF2 CD300A CYP17A1 ERBB4
SLC35E2B SNTB1 SPTBN1 EPS15 SCGB2A1 SMC3 NR1D2 WWC2 PCGF3 PDCD5 RREB1 KCNK5 TFB2M EIF3M CCDC28B DLGAP5 ZBED2 AICDA RPH3A EDEM1 ERC1 HSPA13 POU5F1P3 GART CEACAM5
EIF2S1 SYN3 GSTA4 EFR3A MCFD2 SLC34A2 VAV3 NUP133 APBB1IP GLS2 ADAMTSL3 TMCC2 ANKS1A HS3ST3A1 MGAT2 RPL27A AIF1 NFASC SERPINB2 SET LNPEP WASF3 DOCK4 IL15 FGFBP1
POU5F1B CEACAM21 ITGA4 MISP CTNND1 IL4R AKAP6 ATP10A CYTIP KRT24 IRAG2 SERPING1 PYGL ACTB ST6GAL1 NT5C3A DEPTOR TUT4 WDR91 MRPL39 FBXO34 MCC EHD4 SCARF1 DOCK2

Gene set: BRD-K13091682
